AE-06-FY47_0.01uM
Homo sapiens, Harmonizome dataset NIBR DRUG-seq U2OS MoA Box Gene Expression Profiles

Dose=0.01uM, Xamoterol, ADRB1 agonist targeting ADRB1 (Novartis, 155774)

Link: https://pubchem.ncbi.nlm.nih.gov/compound/155774
Set type: drug perturbation
Association: gene-drug perturbation associations by differential expression of gene following drug perturbation
Measurement: gene expression by RNA-seq

Increased expression (31):
VIM LSM7 MYL6 LGALS3BP VAPA RPL18 DESI2 UQCRQ RPS21 PSMB5 RPS28 THOC6 PGP CDC20 FKBP1A RPL18A FES TPI1 IFITM2 ZNF740 RPL28 GAPDH RPS29 PRRX2 C19orf33
ASPSCR1 ZMPSTE24 PLCB3 LGALS1 MCM5 COX7C

Decreased expression (15):
SDHAF3 AP3M1 CEP70 TPT1 CLTCL1 YBX3 GNAS NDUFAF8 PYURF AK5 OGFOD3 PHF5A SMG1 TSNAX FASTKD2
